Gene set: CPC002 PC3 24H-rosiglitazone hydrochloride-10.0
Species: Homo sapiens
Database: Enrichr library LINCS L1000 Chem Pert
Set type: genes differentially expressed after treatment with a drug or compound
Resource: https://clue.io/

Up-regulated or higher (44):
- DCAF11 (DDB1 and CUL4 associated factor 11)
- PTK2B (protein tyrosine kinase 2 beta)
- DNASE1L1 (deoxyribonuclease 1 like 1)
- ITGA6 (integrin subunit alpha 6)
- KANSL1L (KAT8 regulatory NSL complex subunit 1 like)
- GNAS (GNAS complex locus)
- DMWD (DM1 locus, WD repeat containing)
- ATF1 (activating transcription factor 1)
- SZRD1 (SUZ RNA binding domain containing 1)
- ASB4 (ankyrin repeat and SOCS box containing 4)
- GAS2 (growth arrest specific 2)
- HNRNPH3 (heterogeneous nuclear ribonucleoprotein H3)
- AZGP1P1 (AZGP1 pseudogene 1)
- BBS4 (Bardet-Biedl syndrome 4)
- CCHCR1 (coiled-coil alpha-helical rod protein 1)
- PTPRC (protein tyrosine phosphatase receptor type C)
- CORO1A (coronin 1A)
- AHNAK (AHNAK nucleoprotein)
- OR2B2 (olfactory receptor family 2 subfamily B member 2)
- MROH9 (maestro heat like repeat family member 9)
- CYTH1 (cytohesin 1)
- BAZ2A (bromodomain adjacent to zinc finger domain 2A)
- CTRB2 (chymotrypsinogen B2)
- CREB3L1 (cAMP responsive element binding protein 3 like 1)
- CDC40 (cell division cycle 40)
- HLTF (helicase like transcription factor)
- HOXA11 (homeobox A11)
- ARHGAP28 (Rho GTPase activating protein 28)
- CAPZA2 (capping actin protein of muscle Z-line subunit alpha 2)
- NFATC3 (nuclear factor of activated T cells 3)
- ATG9A (autophagy related 9A)
- BNC2 (basonuclin zinc finger protein 2)
- ZNF451 (zinc finger protein 451)
- RBMX (RNA binding motif protein X-linked)
- ARIH1 (ariadne RBR E3 ubiquitin protein ligase 1)
- SMNDC1 (survival motor neuron domain containing 1)
- TCF12 (transcription factor 12)
- HEBP1 (heme binding protein 1)
- EBAG9 (estrogen receptor binding site associated antigen 9)
- KLF3-AS1 (KLF3 antisense RNA 1)
- ITGA2B (integrin subunit alpha 2b)
- ACAA2 (acetyl-CoA acyltransferase 2)
- AP1M2 (adaptor related protein complex 1 subunit mu 2)
- DIPK2B (divergent protein kinase domain 2B)

Down-regulated or lower (41):
FOXC2, ARHGAP35, CD6, ATP2B2, CA4, NRTN, PLEKHH3, ANKRD2, AMACR, LRPAP1, ZP2, KIFBP, OGT, AKR1C1, CAPNS1, NPRL2, CAPN10, ADAM23, ALG12, ANK2, CASP10, APOC1, DCUN1D4, SOS2, ZNF93,
SLC5A6, BHLHE40, NRSN2, PPP1CA, CCND1, HFE, COPS8, ARF4, CTRL, CDC14B, P4HA2, CH25H, NPRL3, TARBP1, COPS7B, HDAC6
